# CPC006 A375 6H-abt-751-10.0

Organism: Homo sapiens
Source: Enrichr library LINCS L1000 Chem Pert
Set type: genes differentially expressed after treatment with a drug or compound
Resource: https://clue.io/

Up-regulated or higher (3):
- KIF5C (kinesin family member 5C)
- NPR1 (natriuretic peptide receptor 1)
- TCERG1 (transcription elongation regulator 1)

Down-regulated or lower (5):
- ADH5 (alcohol dehydrogenase 5 (class III), chi polypeptide)
- BRCA2 (BRCA2 DNA repair associated)
- IGF1R (insulin like growth factor 1 receptor)
- TDRD3 (tudor domain containing 3)
- TMEM97 (transmembrane protein 97)
